Organism: Homo sapiens
Source: Enrichr library LINCS L1000 Chem Pert
Set type: genes differentially expressed after treatment with a drug or compound
Resource: https://clue.io/

Up-regulated or higher (12):
- AKAP13 (A-kinase anchoring protein 13)
- AKR1C1 (aldo-keto reductase family 1 member C1)
- ALG8 (ALG8 alpha-1,3-glucosyltransferase)
- APOE (apolipoprotein E)
- ASS1 (argininosuccinate synthase 1)
- BCL7A (BAF chromatin remodeling complex subunit BCL7A)
- BNIP3L (BCL2 interacting protein 3 like)
- CDKN2A (cyclin dependent kinase inhibitor 2A)
- CREB1 (cAMP responsive element binding protein 1)
- EPS8 (EGFR pathway substrate 8, signaling adaptor)
- ETHE1 (ETHE1 persulfide dioxygenase)
- TJP1 (tight junction protein 1)

Down-regulated or lower (12):
BATF, CBFA2T2, CCND3, DSG2, KRT19P2, NAXD, NOTCH1, NTRK2, RASGRF1, STUB1, TEAD3, YRDC

Gene set: CPC008 VCAP 6H-BRD-K71382703-10.0
